# Selinexor _NCI-H23

Organism: Homo sapiens
Source: Harmonizome dataset Tahoe Therapeutics Tahoe 100M Perturbation Atlas
Set type: drug perturbation
Association: gene-drug perturbation associations by differential expression of gene following drug perturbation
Measurement: gene expression by RNA-seq

Selinexor perturbation in NCI-H23 cell line (Tahoe Therapeutics)

Increased expression (100):
PCLO HERC4 IMMP2L SEMA3C PDE4D CALD1 AEBP2 INTS6 PDE10A VMP1 ANK2 DOCK5 ATP1B3 MCL1 MCTP1 PTPRN2 SAMD4A ERC1 VPS13B MACROD2 ANKS1B NHS ATXN1 MAGI2 LPP
EIF4G3 PRKCE WWOX PDLIM5 FMNL2 LGALS12 HIVEP2 EXOC4 KCNMA1 CCSER1 MBD5 ZSWIM6 RABGAP1L PUM1 BRD2 TANC2 CAMKMT ATF6 JMJD1C STAT3 DSCAM YAP1 NLGN1 UBAP2L ANO6
PRELID2 ANKRD36C WDR70 NABP1 FARS2 ELL2 EPC2 ITPR2 ADARB2 ZFP36L1 KAZN MAP7 LRBA SUGCT DST PHLDB2 RAB7A SDK1 ROBO1 PMEPA1 FAF1 GBE1 ACAP2 AFF3 TPM2
BBS9 GSK3B LGSN ANKRD17 UBAP2 NEDD4L VTI1A MDGA2 PITPNC1 FHIT AP1S3 MRTFA ITGA2 MMP12 ANKRD36 HNRNPC TRIM59 CACNA2D1 NOTCH2 SMYD3 CUL4A PPP1R15A GPHN DNAH14 RBM19

Decreased expression (100):
- GAPDH (glyceraldehyde-3-phosphate dehydrogenase)
- TFPI2 (tissue factor pathway inhibitor 2)
- TXNRD1 (thioredoxin reductase 1)
- VIM (vimentin)
- HSP90B1 (heat shock protein 90 beta family member 1)
- HSPA5 (heat shock protein family A (Hsp70) member 5)
- PTMA (prothymosin alpha)
- TMSB10 (thymosin beta 10)
- PABPC1 (poly(A) binding protein cytoplasmic 1)
- TOP2A (DNA topoisomerase II alpha)
- TPI1 (triosephosphate isomerase 1)
- ERRFI1 (ERBB receptor feedback inhibitor 1)
- KTN1 (kinectin 1)
- NAP1L1 (nucleosome assembly protein 1 like 1)
- KDM3A (lysine demethylase 3A)
- SMC4 (structural maintenance of chromosomes 4)
- CALM2 (calmodulin 2)
- TPT1 (tumor protein, translationally-controlled 1)
- MKI67 (marker of proliferation Ki-67)
- PRKDC (protein kinase, DNA-activated, catalytic subunit)
- CSDE1 (cold shock domain containing E1)
- RPS8 (ribosomal protein S8)
- PHIP (PHIP subunit of CUL4-Ring ligase complex)
- NCAPD2 (non-SMC condensin I complex subunit D2)
- RPL12 (ribosomal protein L12)
- RPL35A (ribosomal protein L35a)
- MYL12B (myosin light chain 12B)
- HSPD1 (heat shock protein family D (Hsp60) member 1)
- RPS21 (ribosomal protein S21)
- STAT1 (signal transducer and activator of transcription 1)
- PGK1 (phosphoglycerate kinase 1)
- ENO1 (enolase 1)
- AKAP12 (A-kinase anchoring protein 12)
- KPNB1 (karyopherin subunit beta 1)
- YWHAB (tyrosine 3-monooxygenase/tryptophan 5-monooxygenase activation protein beta)
- HNRNPU (heterogeneous nuclear ribonucleoprotein U)
- YWHAZ (tyrosine 3-monooxygenase/tryptophan 5-monooxygenase activation protein zeta)
- RPL37 (ribosomal protein L37)
- RPLP0 (ribosomal protein lateral stalk subunit P0)
- SMCHD1 (structural maintenance of chromosomes flexible hinge domain containing 1)
- ACTR2 (actin related protein 2)
- NIPBL (NIPBL cohesin loading factor)
- TM4SF1 (transmembrane 4 L six family member 1)
- RTN4 (reticulon 4)
- AHNAK (AHNAK nucleoprotein)
- HSP90AB1 (heat shock protein 90 alpha family class B member 1)
- RRM2 (ribonucleotide reductase regulatory subunit M2)
- DEK (DEK proto-oncogene)
- RPLP1 (ribosomal protein lateral stalk subunit P1)
- CENPF (centromere protein F)
- LOC112694756 (uncharaterized LOC112694756)
- DDX5 (DEAD-box helicase 5)
- VDAC1 (voltage dependent anion channel 1)
- EEF2 (eukaryotic translation elongation factor 2)
- CCND2 (cyclin D2)
- PPP2R5E (protein phosphatase 2 regulatory subunit B'epsilon)
- CCT4 (chaperonin containing TCP1 subunit 4)
- GNAS (GNAS complex locus)
- CANX (calnexin)
- MATR3 (matrin 3)
- MYL12A (myosin light chain 12A)
- RPL11 (ribosomal protein L11)
- EIF1 (eukaryotic translation initiation factor 1)
- KDM2A (lysine demethylase 2A)
- RAD21 (RAD21 cohesin complex component)
- RPS24 (ribosomal protein S24)
- IGF2BP3 (insulin like growth factor 2 mRNA binding protein 3)
- SLC2A3 (solute carrier family 2 member 3)
- ARL6IP1 (ARL6 interacting reticulophagy regulator 1)
- ZNF292 (zinc finger protein 292)
- NUCKS1 (nuclear casein kinase and cyclin dependent kinase substrate 1)
- RPL19 (ribosomal protein L19)
- KIF5B (kinesin family member 5B)
- IGF1R (insulin like growth factor 1 receptor)
- RACK1 (receptor for activated C kinase 1)
- PPFIA1 (PPFI scaffold protein A1)
- ZFR (zinc finger RNA binding protein)
- KHDRBS1 (KH RNA binding domain containing, signal transduction associated 1)
- TAX1BP1 (Tax1 binding protein 1)
- TRIO (trio Rho guanine nucleotide exchange factor)
- LDHB (lactate dehydrogenase B)
- RPL34 (ribosomal protein L34)
- MTHFD1L (methylenetetrahydrofolate dehydrogenase (NADP+ dependent) 1 like)
- MIS18BP1 (MIS18 binding protein 1)
- NFE2L2 (NFE2 like bZIP transcription factor 2)
- ERO1A (endoplasmic reticulum oxidoreductase 1 alpha)
- SEPTIN7 (septin 7)
- SLC25A36 (solute carrier family 25 member 36)
- ZNF217 (zinc finger protein 217)
- MT2A (metallothionein 2A)
- HNRNPA2B1 (heterogeneous nuclear ribonucleoprotein A2/B1)
- TUBB (tubulin beta class I)
- SRP72 (signal recognition particle 72)
- KMT2A (lysine methyltransferase 2A)
- RPS27A (ribosomal protein S27a)
- LDHA (lactate dehydrogenase A)
- EIF4A1 (eukaryotic translation initiation factor 4A1)
- DIAPH3 (diaphanous related formin 3)
- PKM (pyruvate kinase M1/2)
- SGO2 (shugoshin 2)
